# CPC006 A375 24H-BRD-K68548958-20.0

Organism: Homo sapiens
Source: Enrichr library LINCS L1000 Chem Pert
Set type: genes differentially expressed after treatment with a drug or compound
Resource: https://clue.io/

Up-regulated or higher (223):
A4GALT ABCD3 ABO ADAMTS7 AGGF1 AKAP8L AKAP9 AKR1B1 ALDH3B2 AMPH ANAPC5 ANKRD10 AP2S1 APBB2 APEH APMAP APOE APOO APPL2 AQP1 ARG2 ARHGAP33 ARHGAP35 ASRGL1 ATP1B2
ATP2B3 ATXN1 AURKA B3GNT1 BAP1 BCLAF1 BMP4 BSPRY BTBD3 BTF3P11 C11orf71 C1QA C1QB C2orf42 C5 CACNA1B CACNA1G CALCOCO2 CALM3 CASP10 CBFA2T2 CBR3 CCDC59 CCDC81 CCL25
CCND2 CCR9 CD44 CDC14B CDC42 CEP104 CGA CHD1L CHD8 CLIP1 CNTNAP2 COPZ2 CRELD2 CSF3R CTBP2 CYLD CYP2C18 DAP DDT DDX28 DICER1 DISC1 DMTF1 EAPP ECH1
EGFR EI24 ELF5 EN1 ENPP1 EPS8L1 FAM193B FBXL12 FLAD1 FNBP1 FOXC2 FRY FUT1 GALNS GALNT11 GALNT2 GAPDH GAS8-AS1 GIN1 GNLY GPR107 GPR22 GPR50 GTF2E2 GUCA1A
GZMA H2BC4 H4C5 HEMK1 HFE HHLA1 HLA-DRA HNF4G HNRNPAB HNRNPDL HSP90B1 HSPG2 HSPH1 HTATSF1 HUNK HUS1 IGHM IGLV6-57 INHBE INKA2 IRS4 ITCH ITGA2B ITGA5 ITPR1
KCND3 KCNF1 KIF18B KIF5C KLHL21 KRT31 LAP3 LILRB3 LOX LYPLA1 MAP2K5 MBNL1 MELK MOCS2 MPC2 MPP3 MSX1 MYCBP MYCBP2 MYOZ2 NABP1 NASP NPAS1 NPEPL1 NPM1
NPPB NPTN NPTX1 NPY NQO2 NR4A1 NREP NRG1 NUSAP1 ODR4 OGFOD3 P4HA2 PAIP1 PAX4 PCBD1 PGGT1B PKLR PLCB3 PLCE1 PNLIPRP2 PPFIBP2 PRCP PRPSAP2 PSMD10 PTK2B
PWP1 RAD50 RBMS1 RECK REG1CP RHOV RNF167 RPA1 SLC16A2 SMYD3 SNRPD1 ST6GAL1 STUM SULT1E1 SYK SYTL2 SZRD1 TAF1A TAF4 TBC1D1 TCP10L3 TGFB2 TJAP1 TMEM106C TMEM230
TMEM63A TOMM70 TRAPPC11 TRIM13 TRPM3 UBE2C UBQLN2 UTP14A VAMP4 WASHC3 WFDC8 YME1L1 YRDC ZNF512B ZNF586 ZNF783 ZNF787 ZNF79 ZNHIT2 ZNHIT3 ZNHIT6 ZXDB ZXDC

Down-regulated or lower (223):
HESX1, CEBPD, CD24, CAPRIN2, DCAF8, CPS1, ASB1, HSD17B12, GPATCH8, ADK, DUSP3, CTAGE11P, BRIX1, C19orf53, IFRD1, HLA-DRA, CDH2, CST1, BIN3, RADX, ACHE, RC3H2, GZMK, ZNF132, PIK3R3,
CSF1, CAPN1, ARHGAP33, EIF5A, LIMK2, CALM3, GRB10, CREB1, DST, ZNF451, MFSD1, LINC00574, ACAT1, DKK3, BMAL1, SHC1, CLCA2, CLINT1, CENPM, TSPAN3, ADAMTS2, GRK5, DLK2, CHN2, H2BC8,
FXR2, CPNE6, CAPN9, CEP135, FLT1, ANKRD12, GPRASP3, CASKIN2, DDR1, C12orf43, POP4, ATP9A, RAC2, ACVR1, BLOC1S1, FMO2, SNHG20, YME1L1, KCNA6, HADHB, DLD, ALDH3B1, GJB5, HOXB6, GTF2IRD1,
PAPPA2, NRTN, CNTNAP1, RUVBL1, BHLHE40, GLCE, ACOT7, CARD10, LYRM1, ADGRB3, CLEC4M, ADORA3, ABHD5, AIMP2, PSMG1, CD69, CCHCR1, DEK, RALB, CD164, NTRK2, CLDN18, BLNK, BFAR, ALOX5AP,
CDC42SE1, ERVMER34-1, KIF14, HAND2, MYO10, CEP97, CALR, CAD, ADAM3A, IHH, MARCKS, AKAP10, AKR1C1, NIBAN1, HCN2, BCR, CEP57, AMACR, GHR, ACSBG1, ARHGAP15, LINC01565, EPS8L1, DBR1, TMCO1,
DEPDC5, ADAM17, GRN, DAG1, CD81, ASAP3, PLSCR1, CSPG4, SCP2, CDC14B, ATP6V0C, CX3CL1, EHD1, ECEL1, HRK, DCK, EHMT1, PRKACA, CMA1, ADO, ALPL, H2AC16, GALR3, PRR5, ZNF148,
ATF7IP, CD8A, CRB1, ATP7A, GCG, BIRC2, BICD2, ZNF821, IGF2R, NENF, DAB2, AP4E1, NPRL2, DHRS2, AKT3, GCAT, CDC5L, KDSR, ELF4, CHIC2, CACYBP, CSTF1, GFPT2, ATRX, ADCY2,
FOXG1, EFNA4, CDCP1, CALM1, HDLBP, CD4, CCT3, FAM114A2, HBB, ASS1, CEP85, SUGCT, CSNK2A1, OXCT1, DHX9, CCDC92, CTNNA1, ARHGAP32, ITGAE, CPS1-IT1, ATP5PD, CLIC4, PUM2, COPB2, CTAG2,
TRIM2, ACTL7A, AQP1, CACNA1A, AAGAB, FDFT1, DNAH3, CRYBB1, PECR, CCL5, GABBR2, ABCF3, CD86, ARID1A, HSP90AA1, EVA1B, RRN3, EBP, ARPC3, KCNK15, BBLN, HERC5, CDK10
